Set: RPL13A
Species: Homo sapiens
Database: Harmonizome dataset LINCS L1000 CMAP CRISPR Knockout Consensus Signatures
Description: ribosomal protein L13a. Ribosomes, the organelles that catalyze protein synthesis, consist of a small 40S subunit and a large 60S subunit. Together these subunits are composed of 4 RNA species and approximately 80 structurally distinct proteins. This gene encodes a member of the L13P family of ribosomal proteins that is a component of the 60S subunit. The encoded protein also plays a role in the repression of inflammatory genes as a component of the IFN-gamma-activated inhibitor of translation (GAIT) complex. This gene is co-transcribed with the small nucleolar RNA genes U32, U33, U34, and U35, which are located in the second, fourth, fifth, and sixth introns, respectively. As is typical for genes encoding ribosomal proteins, there are multiple processed pseudogenes of this gene dispersed throughout the genome. Alternatively spliced transcript variants encoding multiple isoforms have been observed for this gene. [provided by RefSeq, Jul 2012] (NCBI Entrez Gene Database, 23521)
Link: https://ncbi.nlm.nih.gov/gene/23521
Set type: gene perturbation
Association: gene-gene associations by differential expression of gene A following perturbation of gene B
Measurement: gene expression by L1000 assay

Increased expression (250):
CA2, EGR1, DNAJB9, ATF3, NR4A2, STAP2, WARS1, DST, CHAC1, HERPUD1, MCL1, KLF4, ABCG1, GPR137B, RGCC, PHLDA1, MXI1, CHP1, DNAJC3, STC2, DNAJA3, FRS2, DDIT3, FOSB, STK10,
TBX2, TRAM1, RUNX3, GFPT1, E2F2, MMP12, HSPA13, SLC2A1, MIR22HG, ZNF589, H2BC5, DDX10, IRS2, NUCB2, RGS1, CDKN1A, SARAF, HMOX1, MAP1LC3B, CITED2, ANO1, OPN3, TSC22D2, ARHGEF2, SLC39A6,
SERINC1, DHRS7, CXCL2, BIRC3, ZBTB35, ELF1, HSPH1, ASNS, EIF1AY, CDV3, NRBF2, PMAIP1, BACH1, RBM34, PIEZO2, FRY, KRT17, CTH, H1-0, TPBG, EGR2, RNF6, AKR1B10, COL15A1, IFRD1,
PLAU, GSTT1, COXFA4L2, PER1, STAM, ZNF281, GNA13, KDM5B, RNF10, PTP4A1, PELO, GPATCH8, FEM1C, SLC19A2, SHMT2, LITAF, PJA2, MBNL2, NUPR1, MCTP2, RNF167, DENND1B, PHLDA2, BMP2, STK17A,
RELB, CNOT4, CST7, COL5A2, SLC3A2, NFIL3, AREG, RABGAP1L, AKAP9, UBE3B, AVPI1, JMJD6, AP2B1, AHCYL2, RABGGTB, PDIA3, CBLB, GBP2, MKRN1, EIF2AK3, ABHD4, ELL2, POLDIP2, SAT1, MEX3C,
RAB38, CADM1, SLC33A1, LYST, DEFB4A, ISCU, YARS1, MCOLN1, GPR87, RASGRP3, TNFRSF10B, INHBE, TAF1D, DUSP5, KDM5D, GLRX, RAB11FIP1, CREB3L1, BCL2L13, ANKRD10, ATF6, MKNK2, ANKRD12, ZMAT3, CD55,
GSAP, OXA1L, MICAL2, ITK, ZCCHC8, GOLGA4, PRDX2, NCOA2, EDEM1, DMTF1, CREB3L2, YIPF5, FNDC3A, RAPGEF2, KYNU, JTB, GOLT1B, IVNS1ABP, SLC35B1, MGLL, CASK, SERTAD2, FOXF1, SENP6, EGFL6,
C21orf91, TPP1, PPP1R15A, DNAJB6, CXCL13, INTS6, FKBP14, ZNF165, SNAI2, HOXB6, DERL2, YAP1, RIPK2, MDM2, PAWR, SIK1, FOXN3, GPER1, XBP1, GADD45A, CSDE1, RCHY1, PJA1, DNMBP, ARMCX3,
IGF2BP3, SNRK, MPHOSPH8, SHC1, WASL, RIT1, CEBPG, AFG2B, CCDC6, CXCL10, SST, SEC24A, ATP6V0B, RSRC2, USO1, SEC24D, TENM3, CTSE, COPA, TFF1, WNT5A, PIP4K2C, ERAP2, SLC31A2, WAPL,
CMAHP, IL6ST, PTGES, ENSA, RIOK3, AK4, TRIB3, SIAH2, SLC7A11, ARPP19, GOLGB1, RARRES2, RASA4, NFE2L2, FLRT2, CSNK1G3, IL32, SMPDL3A, OLFML2A, RBM48, DDIT4, CAB39, ECPAS, PTGER3, RTCA

Decreased expression (249):
S100A8, CXCL14, TXNDC9, FASN, PROM1, S100A9, DLK1, MEF2C, APOD, LAMP5, C3, CX3CR1, IDH2, CNPY3, MYBPC1, NNMT, PCP4, EMX2, LMO2, SLC5A6, NPY, MANSC1, FABP7, MELK, PLCB1,
ADAMTS1, MLF1, H2AX, IL13RA2, ID4, GINS2, FST, NEK2, TRIP13, BIRC5, PLK1, CASP10, DOK5, LAMC1, ASRGL1, ICAM2, RGS4, POLE2, KRT19, MCM6, PRUNE2, MMP7, FHL1, CYBA, NFIB,
ASF1B, DLGAP5, LGALS1, LTF, ANXA1, NUSAP1, PDGFRA, HTRA1, VTCN1, TLR4, RHOB, HMGB3, GFAP, GLDC, GPRC5B, IFIT1, HMMR, CDKN2C, AHCY, SYNM, KCNJ16, LMO3, FAM107A, CARMIL1, MARCKSL1,
MAD2L1, ARHGDIB, ACOX2, GALNT6, FOLR1, BARD1, PADI2, CENPF, CFI, PITX3, MT1X, SCRG1, ADA, CLDN3, DDAH2, FGFR3, MAGEA3, TACSTD2, EFEMP1, ENG, SKP2, AKR1C3, SLN, NRGN, SDC1,
PSMB8, SMAGP, SKIC8, CHI3L1, ABHD11, LY86, ARHGAP6, TMEM109, TUBB4B, COL18A1, DEPP1, RNPS1, RNASE1, TMSB15A, LAT2, PCLAF, GINS1, MFAP5, KANK1, NQO1, ASPM, COMMD8, HERC5, RNF43, TRIM28,
GLB1L2, STOML2, TPX2, DNTT, PIMREG, SERPINF1, NMU, BIN1, JUP, GTSE1, ADISSP, LILRA2, SPOCK1, KAZN, CEP15, C1orf115, PRKCQ, KIF20A, CCR2, ALDH4A1, FAR2, ADH5, DHFR, ARID4A, TYRP1,
LAPTM4B, ACD, TSPAN14, CD38, CLU, EMP2, CD58, MS4A6A, PSME1, MAOA, MUC16, CHRDL1, AGPAT5, CETN2, PSRC1, DYNC1I1, TRPS1, SCD5, CCNB2, LEPR, RPA3, GPSM2, LGR5, PKP4, RAB40B,
MYO1C, SLC25A14, LDOC1, LUM, CDC20, ISYNA1, CEP55, GUCY1A1, IARS2, PSIP1, TCEAL1, ESR1, ALDH1A1, LSM2, MT1E, MGP, TNNT1, CLTA, BUB1, OLFM4, BHLHE41, SPC25, ANKRD6, IFI44, CRYAB,
RNASE6, MCM5, DPYSL2, RRM2, ALDOC, CYBB, CSGALNACT1, PBX1, NFASC, SERPINA3, CEMIP, HPF1, BEX1, CHST15, MPP1, MEA1, SNRPG, LOC283683, VAMP8, GIMAP4, PRKCI, IMPA2, SLC3A1, GMPR, HAMP,
HAUS4, RAB13, FERMT2, ZNF544, CYRIA, STXBP2, VDAC3, VCAN, DKK1, PLPPR1, ZNF423, THYN1, TYMS, SYT1, MAP3K5, DPYSL3, LIG1, MAL, ADRA2A, SPRY1, ZFP36L2, FCGBP, KLHDC3, FANCG
